Siramesine
Homo sapiens, Enrichr library LINCS L1000 Chem Pert Consensus Sigs

Set type: genes differentially expressed after treatment with a drug or compound
Resource: https://maayanlab.cloud/sigcom-lincs/#/Download

Up-regulated or higher (248):
RAB31 MMP10 CETN2 GNE TBL1X CAMK2N1 MEIS2 PSCA DUOX2 GAP43 ACLY CXCL8 CALD1 LSS TMX4 HSD17B7 STC1 LPIN1 STIMATE HMGCR CAST FADS2 TRAPPC3 PPP1R7 GPI
IGFBP5 FAM50A SLC6A8 GLUL ITPR1 MSMO1 VAT1 CCNG2 FAM114A1 TUBA4A IL6ST PLAU CXCL2 TSPAN8 OSMR CYP1B1 ACACA CCN2 DBI S100A2 TBC1D9 LTB TMT1A ZCCHC24 PRUNE2
RDH11 CXCL1 ARPC1B ALCAM ABAT PFN1 GSTT1 GALE INPP5A CCL21 GPD1L ALOX5 MET ZCCHC14 ACTR2 R3HDM2 MSRA DAZAP2 BNIP3 HSP90AA1 PITPNC1 IDH2 MAGEA3 PIR CSRP1
SCD CCL19 IRS2 NACC2 C1R IDI1 RARRES1 MAP3K5 PTP4A2 PSD3 ARG2 L1CAM GNPTAB DDIT4 SMS MMD SOBP SREBF2 PGAM1 ALDH1A3 GDF15 PRKCA ENO2 CXCL13 FDFT1
MMP1 ADI1 TRIM24 KRT15 CFH C1RL TMEM176B TF NR2F1 TMEM97 ZMIZ1 NMU TMOD1 TCN1 IFITM3 PBX3 ARHGAP6 PALLD TMEM45A ARNT2 CXCL9 PACSIN2 MAN1C1 HGSNAT ERG28
PKIA FASN RARRES2 C7 PPOX INSIG1 LDLR PGD SNX1 MSMB ATP6V0E2 OLFM4 CD9 TFPI2 TRIB2 CHI3L1 SOX4 NKX3-1 SOD2 GSDME SGK1 MAGEA6 REPIN1 SQLE MAP9
KCNJ16 HMGB1 CFI EBP FADS1 ATP2A2 ACTB DHCR24 CYP51A1 GBP2 KCNN2 ELOVL6 TRAF4 TPCN1 RNF128 ERBB3 CD79A GSPT2 PRKACB ELOVL5 TFPI LIMCH1 NR2F2 NAV2 PEX11A
PRKAR2B SKAP2 C1S TMEM158 NBEA RAB13 CHL1 PCP4 GPX1 SLC2A6 GATM CBX7 TM7SF2 COTL1 TGM2 SORBS2 DUSP6 PAX5 ABHD2 SV2A ALDH2 ROCK2 CTSB GNAS ALDOC
CAB39 IDH1 PKM CLGN NSDHL DLD RASSF4 FA2H HSPA8 TNC PIK3IP1 CD40 SDCBP AOX1 GNAI1 PROS1 ORAI3 AHNAK2 GNG11 CYFIP2 DPYD PDLIM4 SMPDL3A ACAT2 AKAP12
BCL6 CSGALNACT1 MYLK DEGS1 BHLHE40 ACSL3 SLC19A2 MARCKSL1 SERPINE2 MCAM ARHGEF6 HMGCS1 PLPP3 SC5D NFIB DHCR7 SORD FDPS SLC4A4 GANAB TNFAIP2 HHEX CKB

Down-regulated or lower (243):
S100P, CRABP1, TRPS1, ELOC, GHR, STK10, NEFM, MRC2, PWP2, COL5A2, ELANE, OMD, ELN, NFATC4, GNA15, GASK1B, SLC26A2, MRS2, ADGRG2, PHACTR2, DDX21, GAB2, ASPN, DKK4, TPBG,
ABCA1, CRYAB, TIMM22, TXNDC9, MYOF, RNASE1, AKR1C2, SEMA6A, SNAI2, HOXD1, ANXA4, NOTCH3, CARMIL1, FGF13, SPON1, KLF10, MYBL1, CCND2, TUBB2A, SELENOW, FABP4, AHNAK, PROM1, ANOS1, MFAP5,
DKK1, AREG, SCGB1D2, TSPAN7, CYB5R2, TASOR2, FAM169A, SPINK2, MMP7, PLEKHA5, SLC25A24, PSMB8, AKR1B10, TOR1A, CST7, TSPAN13, TNNT1, TOB1, CXCL14, HOPX, SST, CRABP2, EFHD1, CX3CR1, SPAG9,
DPH2, RBM6, TPH1, POSTN, PLSCR3, FABP5, RBBP8, PTK7, PRKCQ, ELOB, SERPINA1, DNAJA3, AMIGO2, S100A9, RAB11FIP1, WFS1, ZFP36, CIAO3, CA2, STAB1, CLIC5, PTCH1, DAAM2, NUDT9, NCALD,
DLC1, TRH, AKR1C3, LAIR1, SERPINH1, SLC75A1, ADIPOQ, SFTPA2, GPX7, PEG3, RRS1, EPCAM, TMEM70, RBKS, GMFG, JAM2, TPRKB, PKP2, CPB1, AQP1, KLF2, COL2A1, CGRRF1, GJA1, ABCA8,
CGA, RASGRP1, GRP, SLC16A1, ACSL5, GGTLC1, NPY1R, TLE4, CST3, CLEC3B, DENND1B, CCL8, NT5E, SCUBE2, BMI1, TNNI2, ETNK1, MAPK13, DLX2, FNDC3B, NFKBIE, NFATC3, ABCG2, MORC4, SYT1,
TAF9, HERC5, RPL29, TPD52, KCNE4, BTNL8, GAS1, PAGE1, ST6GALNAC2, LGALS4, CCL5, FGFR1, CD53, MYBPC1, COL21A1, DUSP11, EMX2, LPL, CD36, CTSG, C1QTNF3, MMP13, F13A1, GALNT10, PRODH,
TGFBR3, BTG3, SNCA, BTF3, RRP12, TKTL1, ERG, DLX5, LRRC1, OLFML3, MYOM2, RCAN2, GAPDH, ZNF593, RNH1, MAN2A1, HSD17B2, KRT23, SCGB2A2, PFKL, IFI27, FMOD, EPYC, FUT1, BTBD3,
MAPKAPK2, ANXA1, SPP1, DLK1, KLF4, E2F2, TWIST1, ADIRF, S100A8, SCGN, MFAP2, TNNC1, SNAP25, SRGN, GGT1, LAMP5, HLA-B, LRRC17, TLR4, FGF9, AKR1C1, TNNT3, MRPS16, CYTL1, OLR1,
FOXD1, BMP4, ZNF395, IER5, RCAN1, PRR5, CLK4, IFRD2, FST, COL3A1, WIF1, ZIC1, DCUN1D4, KRAS, ABCA3, FOSB, SULT1C2, ESR1
